Naproxen_COLO 205
Homo sapiens, Harmonizome dataset Tahoe Therapeutics Tahoe 100M Perturbation Atlas

Naproxen perturbation in COLO 205 cell line (Tahoe Therapeutics)

Set type: drug perturbation
Association: gene-drug perturbation associations by differential expression of gene following drug perturbation
Measurement: gene expression by RNA-seq

Increased expression (100):
HSP90B1, ZMYND8, PHF3, RUNX1, SNTB1, IFNGR1, UBC, BTBD9, RNF43, B4GALT5, UBR2, HSPA5, ELF3, TOP2A, ZMYM2, MYH9, MLPH, DSCAM, PARP4, AHNAK, PRELID2, NRIP1, PARP14, RAD51B, RALGAPA2,
CANX, CHST11, NCKAP5, PRRC2C, TPT1, EEF2, DSPP, MBD5, DHRS3, H1-0, OARD1, FAT1, AOPEP, SBF2, HDAC4, MKI67, MEIS2, MBNL2, FOXP1, BICRAL, RBM39, KDM3A, CTNND1, RRBP1, RPS3,
UBAC2, DIAPH3, TNRC6B, TPR, EGLN3, EHF, AHI1, LRBA, PTMA, CENPF, PAN3, ARL6IP1, HDLBP, NCOR1, RPS6, PDIA4, RHOBTB3, DDX17, ARHGEF10L, RBM26, MPHOSPH8, SAMD4A, SRRM2, STK24, RASSF6,
MAN1A1, OGA, RPL26, APP, ERBB3, PLCB1, ARGLU1, CHD9, TC2N, SCAPER, BCLAF1, ZDHHC20, SPATS2L, RBM33, KLF5, N4BP2L2, MCTP2, SORBS1, RPS27A, PDK3, PDE4D, SPRED1, AP2B1, GPBP1L1, NKD1

Decreased expression (100):
EGR1 LMO7 ANXA2 RAB7A B2M GMDS ERBIN LYZ STS RNF213 FOS ZSWIM6 INTS6 RIGI MACC1 VCL CYP3A5 AKAP13 LOC102724023 TJP1 C6orf132 EPS8 EPSTI1 MX2 BAIAP2L1
TM4SF19 MYO1E RSAD2 ERO1A IGFBP3 AREG NFAT5 NPSR1 UBAP2 ERN1 HCN1 PERP ARIH1 VMP1 MCL1 EZR FTH1 LCN2 TSHZ2 PLIN2 PLA2G2A HMGCS1 STAT3 TNFRSF21 DDIT3
CYSTM1 DUSP10 EFNB2 SERPINB1 MGAT5 DNAJC15 MYH14 MAGT1 SLC7A1 MCTP1 BCL2L1 IFI27 SPAG9 NABP1 YWHAZ ARHGEF38 PTPN12 FOSB PMP22 HSP90AA1 PLSCR2 SLC7A11 OXSR1 LAMA4 KYNU
IFIT2 LIMA1 RBM47 PRKCA CXCL8 EPB41L5 GAREM1 PHLDA1 ZHX2 GK INPP4B HKDC1 TRIB1 CST3 SDCBP LGALS3 KRT19 CATSPERB HLA-A ANXA1 MT2A NCEH1 LIPH S100A6 TNS4
